# LJP009 HCC515 24H-sunitinib-0.37

Organism: Homo sapiens
Source: Enrichr library LINCS L1000 Chem Pert
Set type: genes differentially expressed after treatment with a drug or compound
Resource: https://clue.io/

Up-regulated or higher (27):
- UBE2S (ubiquitin conjugating enzyme E2 S)
- SCG5 (secretogranin V)
- PTTG1 (PTTG1 regulator of sister chromatid separation, securin)
- GATA3 (GATA binding protein 3)
- PARP2 (poly(ADP-ribose) polymerase 2)
- TFF1 (trefoil factor 1)
- KIF14 (kinesin family member 14)
- SCYL3 (SCY1 like pseudokinase 3)
- CLSTN1 (calsyntenin 1)
- PBK (PDZ binding kinase)
- SLC39A6 (solute carrier family 39 member 6)
- NTRK2 (neurotrophic receptor tyrosine kinase 2)
- CCNB2 (cyclin B2)
- EGR2 (early growth response 2)
- PLK1 (polo like kinase 1)
- TMSB15A (thymosin beta 15A)
- LIG1 (DNA ligase 1)
- KIF20A (kinesin family member 20A)
- CD164 (CD164 molecule)
- PODXL (podocalyxin like)
- APOD (apolipoprotein D)
- PSRC1 (proline and serine rich coiled-coil 1)
- MFAP3L (microfibril associated protein 3 like)
- LMO4 (LIM domain only 4)
- YTHDF1 (YTH N6-methyladenosine RNA binding protein F1)
- PEG3 (paternally expressed 3)
- PRKACB (protein kinase cAMP-activated catalytic subunit beta)

Down-regulated or lower (29):
AKR1C3, CD74, CLDN10, COL3A1, CTSZ, DIPK1A, GATM, HBD, HLA-DRA, HLA-DRB1, IFITM1, MACF1, MRPL15, MTDH, MXRA5, MYC, PCK1, PRKCI, PUF60, RRS1, SCNN1A, SELENBP1, SELENOP, SOX9, SPINK1,
TCEA1, TOP1, VCAN, VEGFA
